EFNA2
Homo sapiens, Harmonizome dataset CM4AI KOLF21J CRISPRi Gene Perturbation Atlas

ephrin-A2. This gene encodes a member of the ephrin family. The protein is composed of a signal sequence, a receptor-binding region, a spacer region, and a hydrophobic region. The EPH and EPH-related receptors comprise the largest subfamily of receptor protein-tyrosine kinases and have been implicated in mediating developmental events, particularly in the nervous system. Based on their structures and sequence relationships, ephrins are divided into the ephrin-A (EFNA) class, which are anchored to the membrane by a glycosylphosphatidylinositol linkage, and the ephrin-B (EFNB) class, which are transmembrane proteins. Posttranslational modifications determine whether this protein localizes to the nucleus or the cytoplasm. [provided by RefSeq, Jul 2008] (NCBI Entrez Gene Database, 1943)

Set type: gene perturbation
Association: gene-gene perturbation associations by differential expression of gene A following perturbation of gene B
Measurement: gene expression by RNA-seq

Increased expression (221):
JSRP1, TAF9B, RSPH4A, GALNT15, OR1C1, CNTNAP4, C22orf42, SULT2A1, CFAP45, C1QTNF9B, PRSS38, C22orf31, SLC2A5, C1orf105, MEIKIN, P2RY6, CATSPERZ, SCGB3A1, TTLL8, GFRA4, PKP1, SSTR1, CLEC12A, TMEM176A, IL2RA,
NRN1, GPR4, SIX2, SIX6, SELPLG, KHDC3L, FBXL8, A4GALT, PGBDF, GJB1, SSTR5, ADAD2, LIM2, ALPK2, UNC45B, OTUD6B, ADGB, RAPSN, GUCY2D, RSPO3, STRIP1, OR10A5, GSTM5, SKOR1, TMEM100,
CSTL1, MOGAT2, LCN12, NOTUM, ADAMTSL4-AS2, CAPN9, HTRA4, RHCG, DNAAF1, KRT80, LOC124906892, ANO3, TMPRSS4, CLDN14, GPX5, NHERF4, LOC124904411, ELOA2, GMCL2, VSIR, H1-6, STING1, OPRM1, PPP2R2D, OR52E4,
KCND3, ZNF575, DNASE2B, MSX2, VSX2, SNX20, ZNF280A, KLHL33, FPR3, GZMM, NPFF, HTR3C, MS4A5, NPIPB8, ZNF121, PTH, C6, MS4A13, ATP2B3, RAET1E, SPACA5, QNG1, FCN1, HSPB9, P2RX6,
EGR3, PRSS54, CALML5, TEX12, AWAT1, MAPK11, EXOSC6, PRRX1, MAEL, PRPH, VAX1, PCDHGB4, GLYATL3, KCNS2, SERPINB12, HOXD1, GPR12, LMOD3, TESPA1, LRTM2, IFITM5, OR52K1, SHOX2, LYL1, ZNF132,
CHI3L1, MMP1, FGF17, CYP2D6, ANGPTL6, TRIM7, BANF2, PLXNC1, SLC22A7, MNX1, CCDC80, TTC22, GSC2, SLN, GCGR, SDSL, FRMPD1, SAMD9, NLRP9, TF, IP6K3, NOG, GPR61, IFNE, SLCO1C1,
PGR, SMCO3, CALHM2, OLFML1, DNAJC18, BACH2, SH3RF2, TATDN2, PPL, AMBRA1, HS3ST5, ZPR1, EFR3B, FOXRED2, TSEN34, ARRDC2, B3GLCT, ATP2A3, NAP1L4, PCBP4, SETD2, TMEM237, B4GALNT3, RPS6KL1, NRF1,
TIRAP, KCNIP2, SYNCRIP, CRY2, CCDC78, CIITA, ANKRD62, CLMP, ACYP2, SELENOV, FASTK, TM2D1, SH2D2A, CRAMP1, C12orf57, SGSH, POC1B-DUSP6, SMARCD3, FANCE, GOLGA3, RPRD1A, EDC3, FSD1, SSPN, NKAIN1,
PMAIP1, ZNF606, TNIP2, PIR, DENND5B, PDK1, TIMM44, BRMS1, SMIM8, COL18A1, GOLM1, ACACA, NSUN3, MYSM1, CD320, RAB2A, GLCE, PLCXD1, FBXL22, ZNF267, RADX

Decreased expression (109):
OPRK1 AMH GPRASP1 HSPB6 ADAMTS18 TMEM236 TRPV2 SERAC1 STRIT1 MC5R FOSB MBOAT4 PCDHGB1 RASSF10 GJB3 SIDT1 SLC2A14 LCP1 MYL7 RAB7B TWIST2 SERF1B SPDEF MAGEA4 LYG2
CNTN3 MYO19 TATDN3 CYP3A4 TMEM255A ZBTB18 ACSBG2 RBM20 PCDHB12 KLK5 OR2A25 ERAS SLC22A10 F2RL2 WFDC1 SLC7A9 PNLIPRP2 ZNF892 GCNT7 TP53TG5 TMEM31 USP38 TCAF1 SLFN13 WNK4
OAF PEBP4 MARCHF11 FZR1 IL7 TMEM200C TGFB1 RPF2 SLC30A5 AEN PLAAT3 C9orf78 GCNT4 SLCO5A1 TBC1D22A MAP7D3 RPS15A MTRF1L SULT1A3 IDO2 MANF TSKU VSTM2A MTR PON2
JPT2 PCYOX1L AARD C4orf50 TTC9 ZMYND12 AADAT SNX6 SWAP70 GRIA4 KIT TMEM160 TNPO2 TMEM9 EYA4 ANKFN1 OSBPL9 ATP5F1A PLAGL2 TRIM36 SMG8 ACTG1 MAPK7 WDR36 HIGD2A
ANAPC11 KTI12 TBX6 MAN1C1 KIF13A SH3KBP1 PHF23 SGTB RHOG
